Organism: Homo sapiens
Source: Enrichr library RummaGEO DrugPerturbations 2025
Set type: genes differentially expressed after treatment with a drug or compound
Resource: https://rummageo.com/

Up-regulated or higher (667):
IPO7, PIGP, CNKSR3, MGST3, ARL4D, ARMCX2, MYO9A, GIMAP8, NAP1L1, CANT1, EEIG1, AIM2, SELENOW, CCDC15, HDX, ABI3, TPM3, GET1, MAPK12, SPRY2, PRAME, TNFAIP6, HACD1, HTATIP2, IQGAP2,
RPS3, ADA2, LIAT1, SLC22A10, ERO1A, RAD51, KIAA1958, SWAP70, RNASE1, CDK2AP1, DKC1, CTTNBP2NL, RNF168, ANKRD28, HSPA1A, RNASET2, PYHIN1, RBP1, TAF1D, ZNF525, CDYL, GGH, ACAD8, DOK2, NMI,
PRNP, SIX6, SNORC, ASCL2, CD82, NIPSNAP3B, TOP1MT, RNF24, GYG2, RAB7B, MB21D2, SLC30A9, SORBS2, NCBP3, JUND, RPS4X, DNLZ, SCN2A, NUDT11, STT3B, GALNT6, CSTA, BCR, RTL8B, RPL7,
GIMAP1, AKT3, SH3PXD2A, TPT1, HLA-B, NME7, CXADR, CELF2, HLA-A, EXOC6B, CAPN8, RPS2, SLC25A33, C14orf39, NKIRAS2, ENHO, MYCN, HIVEP3, FBXO45, LATS2, GSTM1, SFMBT2, AVEN, HEYL, EEF1B2,
CALR, N4BP2, COTL1, ZNG1B, ALG10B, FAM110C, PTPMT1, S100A10, H4C15, FEZ2, EIF3L, NUMBL, PYCARD, SCAMP1, NT5C3B, PITPNC1, NRAS, ENTPD1, PTPN18, TUSC1, MEGF6, LBR, SMARCA1, OPTN, DARS1,
ATRNL1, ANXA5, ECRG4, SH3BP5, REL, EIF3F, IDS, EEF2, ITGA1, ONECUT2, NOVA1, MESP1, CX3CR1, GTSF1, RNF182, ZC3HAV1, CDC42BPB, HSP90B1, SRGAP2, TPM4, RAB13, HYOU1, METTL24, TAGLN2, ID1,
PIK3C2A, EIF3E, ZNF91, DYRK2, LRBA, BTN3A3, RPL3, LTB, STK32A, NDFIP2, ZNF618, P2RX5, CLIP3, NMRAL1, ZFP82, SDCBP, BEX3, NBAS, PTPRD, VPREB1, RAB4A, STX7, USP27X, RNF144A, PRXL2A,
RPS26, REST, POMK, SVOP, CSTB, CA5B, SMAGP, TCEAL9, RAB34, VPS26A, PKDREJ, RRAS2, BSCL2, CLBA1, HSPA9, CTSF, MAGEA9B, PLEKHG4, FANCD2, DUSP6, SLC4A5, STON2, LNPEP, PECAM1, SPINK2,
MYADM, ARHGEF26, COPA, ADGRA3, TCEAL5, POLR1D, UBQLN2, IFI27L2, SRD5A3, FAM241A, RBM34, MTF2, RPL4, PPIF, PDIA6, GPD1L, CCDC178, AKAP12, GUCY1A1, LRRC75A, ABCA1, NUP62CL, TSPAN2, SLC30A4, HLA-E,
NEFL, LACTB, PXDN, ATF7IP, CD59, RPS24, PRICKLE1, SLC35G1, ESYT1, TMEM132D, SLC16A1, NACC1, ATP1B1, TUSC3, FTL, FOXD4L3, SPTLC2, STOX2, ATP6V0A4, MKRN3, MMP1, MINDY2, CTSH, MTHFD2, VWDE,
ARRB1, ATP2B4, TBC1D4, MFHAS1, EIF4B, TENM1, CDRT4, FXYD5, GCNT1, CAPSL, CABCOCO1, RASD1, DDAH1, CALHM6, BEX2, SERPINB1, CLCA1, LMF2, TMEM192, ZIM3, LIMD2, PTEN, LDLR, RHEX, CXCR3,
CANX, WASF2, BEND4, COLGALT1, NCOR2, ERG, SHISAL1, RPS15, ZNF395, TNPO1, DSG2, MYO3A, KDM4B, NEO1, OR3A2, SBK1, PRCP, STAT3, IGSF9B, RNASE3, CSNK1G1, NOP53, RPL37A, SLC38A2, RNF103-CHMP3,
PPP1R14B, SCML2, SEPTIN11, GBP4, HHEX, IRX3, CFAP47, CTNNBIP1, SBNO1, MAP9, RNF2, NADK2, GNPDA1, TAL1, IL32, KPNA4, SLC35B4, MBOAT2, NKX3-1, PTP4A3, WDR82, RPL23, GIMAP4, SLC46A3, CAVIN1,
GLB1L3, RPL37, IQCJ-SCHIP1, DUSP5, BIRC3, C11orf21, MAST4, ANKRD33B, IMPDH2, GOLGA8T, GRK6, FSD1L, POU4F1, ZNF273, CBR1, SEL1L3, CDC42BPA, E2F3, ZNF354C, RASGEF1A, RPS23, ITM2A, ARID5B, DENND2D, RPL36A,
CDT1, RPS19, PCDH10, PDLIM4, DOLK, CTSG, CDC25A, IRX1, GOLGA8Q, LACC1, MSH6, CCDC73, OPRM1, SMAD2, HGSNAT, RBM11, NACA, HERC5, ZNF714, RSL1D1, PARD3B, NHERF1, RPL17-C18orf32, PLEKHA1, RPLP1,
DENR, RFLNB, ACO1, TMSB15B, CCNY, ARPC1B, GTF2A2, TPST2, CD300A, XK, GJA3, C16orf54, APLF, ZNF239, ARL4A, FA2H, PLAAT5, MRPL13, NUDT4, GUCY1B1, TLE4, ARMC10, KIAA1549L, RBFA, RPP40,
PTCH1, SLC39A4, UBE2K, TIGAR, GCA, ZNF33B, CPVL, EFEMP1, ING3, MYO1D, NSD1, PABPC1, TKT, ADNP2, RPL13A, ADGRG1, ABRAXAS1, CDIP1, P2RX7, AGBL1, DPH5, C8orf82, FAT1, ZNF141, SLC41A1,
FAR1, EGR1, ZNF124, ZNF773, LTA4H, TCEAL4, ATF5, RPL7L1, RCBTB2, PSMG1, RPL28, SEMA4A, DDI2, DIAPH1, FCGRT, SAC3D1, NDN, TXNDC12, SPNS1, NCOA7, TNF, SUMO2, LONRF1, UBXN2A, RPL39L,
SELL, NEMP2, NHEJ1, LRRC58, FPGS, ISG20L2, RAP1B, PPP3CA, GLYATL1, FOXD4L1, SLC17A9, KCNK17, ASAH1, BCOR, ATP2B1, TBC1D16, PRDM16, ACADM, SLC44A1, TANC2, ZNF621, SLC1A3, AKR1B1, ZDBF2, CD84,
VPS13C, CRISPLD1, TBL1XR1, SLC35A4, AP3M2, CCDC152, FLRT3, MIMS2, TAF8, ERAP2, CD44, CA8, FAM111B, MAP3K21, H2BC26, TMEM123, DORIP1, COL11A1, AMOT, MND1, DDX19A, SMARCC1, PEG10, ACP6, UBL7,
PKN2, RPL10A, ANKRD34B, LIMS1, ORAI2, LRATD2, IL12A, GBP1, DOCK11, ASPH, SLC35E1, TNFRSF8, EEF1G, DNAAF9, CD300LG, TMEM26, CDH2, BEX5, OR10Z1, MPP3, BNIP3L, XG, CXXC5, CHST15, SLC43A2,
KDM5B, RFC2, CD109, SUZ12, RAB11FIP4, PDK2, GCSAML, PRKRA, UGT3A2, ANXA2, ASXL3, RPL22, CD81, LRPPRC, XXYLT1, RPL6, IFTAP, CRYM, MRPS31, SERINC5, MYT1L, WDR35, RPL5, ARHGEF3, CD55,
ADAMTS6, PRKG2, NETO2, CCDC112, LAPTM5, H1-1, AIF1L, ZNF12, CTHRC1, CHRNA9, HERPUD1, RPS27, ENPP4, RTN4, PLEKHB2, F3, HSD17B12, H1-0, SLC36A4, EPOP, ZNF681, TWNK, RNLS, CCNE1, PI4K2A,
RTL6, GRB2, SP140, TBXAS1, B3GALT6, CCND2, ZNF528, F2R, RTKN2, ADGRG6, ARMCX1, ANO10, ZSCAN1, TCAF1, RNF130, IRF2BP2, GUCY1A2, RCN1, HNRNPA1, S100Z, TMEM98, SPRED1, MAP7D3, MIB1, ZNF275,
LAPTM4B, CDK12, KDSR, UCHL1, GDE1, PRDM1, GATAD2B, TMEM106B, PLTP, SPTSSA, ZNF426, ZFP90, PREX1, PSMA8, RIOX2, ALKBH3, SMARCA2, NXPE3, KLF2, EHD1, OR3A1, PCDHB2, PDPR, POLR1F, PABPC4,
USO1, CAMKK2, USP14, TULP4, SMKR1, LTBP1, CDKN2B, CEBPE, NPR2, ADSS2, RPN2, CMTM3, S100A6, WDR41, ACAA2, EPB41L1, PAGE5, CDADC1, SNCA, S1PR1, RHOU, ARL10, ALKBH4, PLAAT3, RPL12,
F11R, ZNF462, STAT5A, GNB4, ROBO1, UAP1, MYO18B, ITPRIPL1, PEX5L, HBEGF, HILPDA, PIGX, EHHADH, CD40LG, SLC25A26, ZNG1A, GLTP

Down-regulated or lower (345):
ABAT, ACIN1, ACOT7, ACTBL2, ADAMTS17, ADAMTS19, ADAR, ADD3, AFF1, AFF2, AFF3, AGPAT3, AKAP5, ALDOB, AMOTL1, ANGPT1, APBB1IP, ARGLU1, ARHGAP23, ARK2C, ARL6IP6, ARPP21, ATG4C, ATP23, ATP6V1G1,
AUTS2, B4GALT5, BAG2, BAMBI, BCL6, BDH1, BEST3, BFSP2, BICRAL, BMPR2, C17orf67, C19orf12, C1orf53, C1QL3, CALM3, CAMK1D, CARD8, CCAR1, CCDC50, CCDC71L, CCNL1, CD8A, CDH11, CDKN2C, CENPC,
CEP57L1, CEP70, CHD3, CHRNA3, CHRNA6, CHST2, CHURC1-FNTB, CLYBL, CMTM8, CNKSR2, COPB2, CORIN, CTBP2, DAB2IP, DAPL1, DBH, DCAF5, DCAF6, DCAF8, DCUN1D1, DDHD1, DEGS2, DENND1B, DGKE, DGKH,
DIP2C, DNAAF3, DOCK10, DOCK9, DST, ECI1, ECPAS, ELAVL4, ELF2, ELOVL4, ENOX1, EPB41L2, EPG5, ESR2, ETS2, EWSR1, EXD1, F13A1, FAM107B, FANCI, FBN1, FBXO43, FBXW7, FERMT2, FNIP2,
FOSL2, FUBP1, FYB1, FYCO1, FYRD1, GADD45A, GFI1, GKAP1, GLCCI1, GLI3, GLUL, GNAI1, GOLGA4, GOLIM4, GP5, GPATCH4, GPBP1, GPC6, GSE1, GXYLT2, H3C7, H4C15, HAS3, HCFC2, HDGFL3,
HEPACAM, HOXA10, HOXA9, IDH3A, IKZF2, IKZF3, IL26, IPCEF1, IRAG1, IRAG2, IRAK4, IRX5, ITGA6, ITIH1, ITK, ITPR2, JAML, JAZF1, JPH1, KCNH2, KCNH8, KDM6B, KIF3A, KIT, KLF3,
KLHDC10, KLHDC9, KLHL36, KRT2, KRT72, KRT73, LAMC2, LAMP5, LDLR, LMO2, LMO7, LPGAT1, LPXN, LRP6, LRRC18, LTB4R, LYST, LZTFL1, MAB21L1, MALT1, MAP3K1, MAP3K10, MAP4K4, MDM4, MECOM,
MEF2C, MGAT5B, MICAL2, MNS1, MTX3, MXI1, MYH10, NAP1L5, NCKAP1, NCKAP1L, NECTIN1, NECTIN3, NEGR1, NEIL3, NINL, NKD2, NKX2-1, NLGN1, NLGN4X, NOG, NOTCH3, NPNT, NREP, NRIP1, NSMF,
NUAK1, OSBPL5, PABIR1, PAG1, PAQR3, PARD3, PARP8, PBX3, PCSK5, PDE4D, PELI1, PGF, PHACTR2, PHF20L1, PIP4P2, PKN1, PKNOX2, PLAGL1, PLCB1, PLCG1, PLCL1, PLEKHG1, PLGLB1, PLXDC1, PMAIP1,
PMEPA1, PON1, PON2, PPA2, PPFIA1, PPIG, PPP1R13B, PPP1R9A, PPP3CA, PRKACB, PRMT7, PRPF38B, PRTG, PTGDR, PTGS1, PTPN12, PTPRC, PTPRF, PYGO1, QKI, RAB23, RAG1, RAG2, RCAN1, RFTN1,
RGMA, RGPD1, RGS6, RGS9BP, RHOQ, RIC8B, RORB, RUBCNL, SCG2, SCRN1, SDR39U1, SEPTIN8, SERTAD4, SETD1B, SF3A2, SFMBT1, SHB, SLC24A3, SLC25A48, SLC27A6, SLC35A3, SLC6A20, SLC8A1, SLFN13, SMAD5,
SMIM14, SMPD3, SOBP, SOCS6, SPART, SREK1, SRPK2, SRSF11, SSBP2, ST8SIA2, STAU2, STXBP1, SUGP2, SYCP2, SYK, SYNGAP1, TAB2, TAOK3, TBC1D19, TBC1D8, TBL1X, TCEA3, TCF21, TCF7L2, TCIRG1,
TEX14, TFDP2, TIAM1, TIMM22, TIMM23B, TIMP1, TJP2, TMEM107, TMEM131L, TNFAIP3, TNFRSF17, TNIK, TNRC6C, TRAM2, TRERF1, TRIM4, TRIO, TSHZ1, TTC7A, TTK, UBE2B, UBE2F, UEVLD, UGP2, USP46,
USP7, UST, VCAM1, VDAC2, WDR55, WNT5A, XPNPEP1, YAF2, ZBTB1, ZCCHC2, ZEB1, ZIC2, ZNF318, ZNF423, ZNF438, ZNF608, ZNF638, ZNF704, ZRSR2, ZYG11B

Gene set: GSE218060 7 V 3 DECITABINE HUMAN
Study: GSE218060
